# LJP006 LNCAP 24H-fostamatinib-3.33

Organism: Homo sapiens
Source: Enrichr library LINCS L1000 Chem Pert
Set type: genes differentially expressed after treatment with a drug or compound
Resource: https://clue.io/

Up-regulated or higher (45):
- ADGRA3 (adhesion G protein-coupled receptor A3)
- AKAP12 (A-kinase anchoring protein 12)
- ASCL1 (achaete-scute family bHLH transcription factor 1)
- AURKA (aurora kinase A)
- CCNA2 (cyclin A2)
- CCNF (cyclin F)
- CDKN1A (cyclin dependent kinase inhibitor 1A)
- CLPTM1 (CLPTM1 regulator of GABA type A receptor forward trafficking)
- CXCL1 (C-X-C motif chemokine ligand 1)
- CXCL3 (C-X-C motif chemokine ligand 3)
- CXCL5 (C-X-C motif chemokine ligand 5)
- CXCL8 (C-X-C motif chemokine ligand 8)
- FOLR1 (folate receptor alpha)
- FOXM1 (forkhead box M1)
- H1-2 (H1.2 linker histone, cluster member)
- H4C3 (H4 clustered histone 3)
- HMGB3 (high mobility group box 3)
- HMOX1 (heme oxygenase 1)
- KCNJ16 (potassium inwardly rectifying channel subfamily J member 16)
- KIF20A (kinesin family member 20A)
- LMO3 (LIM domain only 3)
- MMP14 (matrix metallopeptidase 14)
- MYBL1 (MYB proto-oncogene like 1)
- OXA1L (OXA1L mitochondrial inner membrane insertase)
- PLIN2 (perilipin 2)
- PLK1 (polo like kinase 1)
- PLK2 (polo like kinase 2)
- PNMA8A (PNMA family member 8A)
- PRC1 (protein regulator of cytokinesis 1)
- RACGAP1 (Rac GTPase activating protein 1)
- RCC1 (regulator of chromosome condensation 1)
- REG1A (regenerating family member 1 alpha)
- RGS20 (regulator of G protein signaling 20)
- RPL39L (ribosomal protein L39 like)
- RRM2 (ribonucleotide reductase regulatory subunit M2)
- SAT1 (spermidine/spermine N1-acetyltransferase 1)
- SOX4 (SRY-box transcription factor 4)
- TFPI2 (tissue factor pathway inhibitor 2)
- TKT (transketolase)
- TUBB2B (tubulin beta 2B class IIb)
- TUBB3 (tubulin beta 3 class III)
- UBE2S (ubiquitin conjugating enzyme E2 S)
- UCHL1 (ubiquitin C-terminal hydrolase L1)
- UTP14A (UTP14A small subunit processome component)
- YKT6 (YKT6 vesicular SNARE protein)

Down-regulated or lower (63):
- COL3A1 (collagen type III alpha 1 chain)
- ANO1 (anoctamin 1)
- HERPUD1 (homocysteine inducible ER protein with ubiquitin like domain 1)
- SRGN (serglycin)
- SERPINE2 (serpin family E member 2)
- KRT14 (keratin 14)
- FCGBP (Fc gamma binding protein)
- PIEZO2 (piezo type mechanosensitive ion channel component 2)
- CAT (catalase)
- KIF14 (kinesin family member 14)
- CX3CR1 (C-X3-C motif chemokine receptor 1)
- MS4A4A (membrane spanning 4-domains A4A)
- RCAN1 (regulator of calcineurin 1)
- PTGER3 (prostaglandin E receptor 3)
- CFD (complement factor D)
- KRT81 (keratin 81)
- TNS3 (tensin 3)
- ELP1 (elongator acetyltransferase complex subunit 1)
- F13A1 (coagulation factor XIII A chain)
- ITGAM (integrin subunit alpha M)
- AMIGO2 (adhesion molecule with Ig like domain 2)
- THAP11 (THAP domain containing 11)
- STEAP1 (STEAP family member 1)
- MAF (MAF bZIP transcription factor)
- AOC3 (amine oxidase copper containing 3)
- AZGP1 (alpha-2-glycoprotein 1, zinc-binding)
- UFM1 (ubiquitin fold modifier 1)
- SERPINB5 (serpin family B member 5)
- FBN1 (fibrillin 1)
- HMGCS2 (3-hydroxy-3-methylglutaryl-CoA synthase 2)
- CD24 (CD24 molecule)
- SYNM (synemin)
- BIK (BCL2 interacting killer)
- EIF5 (eukaryotic translation initiation factor 5)
- SPP1 (secreted phosphoprotein 1)
- SLC30A1 (solute carrier family 30 member 1)
- RTN1 (reticulon 1)
- OXTR (oxytocin receptor)
- FLG (filaggrin)
- TLR4 (toll like receptor 4)
- ABCG1 (ATP binding cassette subfamily G member 1)
- ALOX5AP (arachidonate 5-lipoxygenase activating protein)
- CCN3 (cellular communication network factor 3)
- SORD (sorbitol dehydrogenase)
- TIMP3 (TIMP metallopeptidase inhibitor 3)
- COL11A1 (collagen type XI alpha 1 chain)
- KRT17 (keratin 17)
- AQP3 (aquaporin 3 (Gill blood group))
- FGG (fibrinogen gamma chain)
- PDGFA (platelet derived growth factor subunit A)
- CHAC1 (ChaC glutathione specific gamma-glutamylcyclotransferase 1)
- TSC22D1 (TSC22 domain family member 1)
- HOXC6 (homeobox C6)
- BHLHE41 (basic helix-loop-helix family member e41)
- FABP4 (fatty acid binding protein 4)
- TRIB3 (tribbles pseudokinase 3)
- CLU (clusterin)
- CXCL12 (C-X-C motif chemokine ligand 12)
- COL7A1 (collagen type VII alpha 1 chain)
- CD36 (CD36 molecule (CD36 blood group))
- CSTA (cystatin A)
- TNFSF10 (TNF superfamily member 10)
- RGS1 (regulator of G protein signaling 1)
